Organism: Homo sapiens
Source: Harmonizome dataset Tahoe Therapeutics Tahoe 100M Perturbation Atlas
Set type: drug perturbation
Association: gene-drug perturbation associations by differential expression of gene following drug perturbation
Measurement: gene expression by RNA-seq

Increased expression (100):
GRAMD1B, TXNRD1, AKAP12, HSP90AB1, POTEF, TPM3, TFPI2, HDAC9, HSP90AA1, NPM1, MCL1, DGKD, EEF2, ITGB1, TM4SF1, MT2A, ERRFI1, PCBP2, RPS4Y1, VIM, RPL3, ERBIN, ENO1, RPS18, SCD,
HMGA1, KTN1, STC1, LDHA, CALR, BNIP3L, SPTBN1, PPP3CA, XRCC5, FAM107B, HDGF, WDR43, ITGA2, MYH9, MSN, APP, TPM4, PFDN2, PAWR, HNRNPA1, CMIP, CAP1, HSPD1, PFKP, PTMA,
ETS1, DYNC1H1, PPP1R15A, CANX, NRG1, RTN4, HNRNPU, KLF6, CXCL8, NTN4, LAMB1, MATR3, SRSF5, DNAJC5, CTNNA1, GTPBP4, PRKDC, DDX5, S100A6, YBX3, DDAH1, RBM25, CRIM1, RPS3, NAMPT,
SRRM2, SYNCRIP, SEMA3C, PPP2R2A, DHFR, CSDE1, SSRP1, RAI1, RB1CC1, SAR1A, LRPPRC, DDX1, UBAP2L, TAGLN2, SET, CAMTA1, PRRC2A, MACF1, SMAD3, PM20D1, HNRNPA3, SFPQ, LAPTM4A, TPI1, BCLAF1

Decreased expression (100):
GAPDH, FTL, ERO1A, HSPA5, PITPNC1, FTH1, PDE4D, ROBO2, TMSB10, IGF2, RPLP1, ACTG1, ZNF207, RPL19, NFAT5, RPS8, SMOC1, IER3, MAP1LC3B, IGFBP3, KYNU, IFRD1, HSP90B1, DOCK4, SIPA1L1,
EIF1, ZSWIM6, INTS6, RPS6, RAB1A, VPS13B, TRA2A, WAC, NUMB, AGAP1, MAML3, FOSB, SOD2, PDIA3, HMGA2, SHANK2, VCL, RICTOR, ANKHD1, FUS, RAB7A, ZNF292, EHBP1, POLR2A, LRCH3,
DST, CUX1, ARHGEF28, ARIH1, PUM2, PARD3, RPL8, MORF4L2, NF1, FBXO11, RPL35A, FNBP1L, PIK3R3, KANSL1L, PRR16, HYCC1, RPS15, PPP6R3, UBB, PHF3, RPS20, PATJ, MXD1, RPL23, RPL34,
MAPK8, MSRB3, CDK13, GFPT1, RAD51B, RTN3, KDM2A, PCNX4, ZFAND3, TPT1, DENND4A, ATP11A, KDM5B, PTPRJ, S100A10, SENP6, P4HB, RPL4, THSD4, UTRN, SLC9A1, DNAJC1, NUP98, ATXN1, SAMD4A

Gene list: Methotrexate_NCI-H2030
Methotrexate perturbation in NCI-H2030 cell line (Tahoe Therapeutics)
